Organism: Homo sapiens
Source: Harmonizome dataset CMAP Signatures of Differentially Expressed Genes for Small Molecules
Set type: small molecule perturbation
Association: gene-small molecule associations by differential expression of gene following small molecule perturbation
Measurement: gene expression by microarray

Increased expression (98):
PYCR3, PLPPR1, PLCE1, RXRB, ATXN3, CATSPERZ, CCDC57, FOXP3, CRAT, ZIM2, MTSS1, FGFBP1, MRC2, RAB13, FKBP1A, SERPINH1, PRR7, METTL16, PLK3, KCNJ5, COQ8B, STAG3L4, NUP188, CPTP, THSD7A,
PREX2, COL18A1, FEZ1, APOD, SPOCK2, SHOX2, ADISSP, JPT2, AURKA, PDE4DIP, SLC12A4, REEP1, RAB35, CNN3, UNC45A, LILRB3, PTBP3, CEP164, REPS1, ADH7, FABP3, SYCP2, SARM1, ZFHX4, FBXO31,
FBLN1, DHRS12, AFF1, RPS2P45, ADCY9, HDAC11, CYP2W1, CDK5R1, L3MBTL1, DLG3, SMAD5, NXPE3, SLC16A5, CYP17A1, RFPL3, ALOX12P2, NR6A1, SEZ6L2, PKD1, ECE1, RNASE3, ESRRA, UBR4, CMAHP, APBB1IP,
AP4E1, TNKS, RPL10L, SIGLEC8, TNPO2, CPNE1, IDS, SLC1A3, EIF5A2, GNMT, NEBL, ZFYVE9, LSM4, CD9, SLC22A5, RSPH14, SH2D3A, ATP2A3, BCL6, ADCY6, NOX1, SEMA3C, GPRIN2

Decreased expression (97):
FSTL3, AGPAT4, CRY2, IFT70A, IFNA14, CEP97, CTSV, PSKH1, KANSL1L, CRELD1, BPI, HIVEP3, GDPD3, PCSK7, ZKSCAN3, CHST7, LZTS3, LOC390998, CCNT1, COLQ, RAB33A, FURIN, WDR13, FGL1, QSER1,
WDR82, HERC3, P4HA2, PPFIA4, PGGHG, TESMIN, ICAM5, HAMP, GJA8, ARHGEF1, SPACA9, MRAS, H2BC15, TUFT1, ZNF701, SPATA20, CLCN2, TSPAN2, DNAL4, PTPRS, SLITRK5, NCKAP1L, TRDMT1, CLCN6, IPO8,
COL15A1, SPRR2B, INPPL1, FGF23, ZCWPW1, H2AC13, NOTCH4, TRPV1, DNAJC3, INPP5A, HS1BP3, CDK3, TRAPPC14, TSSC4, LOC257152, AEN, IGLL3P, CNTLN, RPL13P5, SLC20A2, BCAR3, PDGFRL, TSC22D4, THEM6, STEAP3,
PHACTR1, NIPAL2, PIK3R5, CHST8, C22orf46P, VEZT, HSPBP1, PNOC, RHBDF2, DPEP2, TNS2, VEGFC, MIR22HG, P2RY11, CENPB, ASGR2, STX11, QPCTL, CRYZ, H2AC17, C3orf18, LY6D

Set: melatonin-2431
